# ABL127

Organism: Homo sapiens
Source: Harmonizome dataset DeepCoverMOA Drug Mechanisms of Action
Set type: drug perturbation
Association: gene-small molecule associations by differential expression of gene following small molecule perturbation
Measurement: protein expression by mass spectrometry

High expression (99):
- HMOX1 (heme oxygenase 1)
- CYP4F11 (cytochrome P450 family 4 subfamily F member 11)
- TNFRSF6B (TNF receptor superfamily member 6b)
- NAP1L1 (nucleosome assembly protein 1 like 1)
- IGFBP6 (insulin like growth factor binding protein 6)
- FTL (ferritin light chain)
- ECM1 (extracellular matrix protein 1)
- ADM (adrenomedullin)
- CPA4 (carboxypeptidase A4)
- SERPINI1 (serpin family I member 1)
- TACSTD2 (tumor associated calcium signal transducer 2)
- CYP4F22 (cytochrome P450 family 4 subfamily F member 22)
- SYTL2 (synaptotagmin like 2)
- IRF7 (interferon regulatory factor 7)
- AHNAK2 (AHNAK nucleoprotein 2)
- SERPINE1 (serpin family E member 1)
- PICK1 (protein interacting with PRKCA 1)
- SRXN1 (sulfiredoxin 1)
- IL13RA1 (interleukin 13 receptor subunit alpha 1)
- LPIN2 (lipin 2)
- PANK3 (pantothenate kinase 3)
- DDN (dendrin)
- SEMA3B (semaphorin 3B)
- TMEM87B (transmembrane protein 87B)
- MPZL2 (myelin protein zero like 2)
- LAMC2 (laminin subunit gamma 2)
- HAS3 (hyaluronan synthase 3)
- CBLC (Cbl proto-oncogene C)
- MYH15 (myosin heavy chain 15)
- AGPAT4 (1-acylglycerol-3-phosphate O-acyltransferase 4)
- CBR1 (carbonyl reductase 1)
- DCBLD1 (discoidin, CUB and LCCL domain containing 1)
- GCLC (glutamate-cysteine ligase catalytic subunit)
- ATP6V0A1 (ATPase H+ transporting V0 subunit a1)
- GDF15 (growth differentiation factor 15)
- KIAA1217 (KIAA1217)
- NUMBL (NUMB like endocytic adaptor protein)
- ZFP36 (ZFP36 zinc finger CCCH-type)
- CDKN1A (cyclin dependent kinase inhibitor 1A)
- PXMP4 (peroxisomal membrane protein 4)
- PLAUR (plasminogen activator, urokinase receptor)
- TIMP1 (TIMP metallopeptidase inhibitor 1)
- NRP1 (neuropilin 1)
- RNASEL (ribonuclease L)
- ALAS1 (5'-aminolevulinate synthase 1)
- CUL7 (cullin 7)
- MSLN (mesothelin)
- DENND3 (DENN domain containing 3)
- SERPINB8 (serpin family B member 8)
- MAPKBP1 (mitogen-activated protein kinase binding protein 1)
- IRF9 (interferon regulatory factor 9)
- TEP1 (telomerase associated protein 1)
- RETREG2 (reticulophagy regulator family member 2)
- TRPM4 (transient receptor potential cation channel subfamily M member 4)
- EPDR1 (ependymin related 1)
- RNF13 (ring finger protein 13)
- KLK6 (kallikrein related peptidase 6)
- MSMO1 (methylsterol monooxygenase 1)
- GREB1 (growth regulating estrogen receptor binding 1)
- PLAU (plasminogen activator, urokinase)
- FAM110C (family with sequence similarity 110 member C)
- MTHFR (methylenetetrahydrofolate reductase)
- AP1S2 (adaptor related protein complex 1 subunit sigma 2)
- GCLM (glutamate-cysteine ligase modifier subunit)
- NAA80 (N-alpha-acetyltransferase 80, NatH catalytic subunit)
- HMGCS1 (3-hydroxy-3-methylglutaryl-CoA synthase 1)
- CORO2B (coronin 2B)
- CBR3 (carbonyl reductase 3)
- MCRIP2 (MAPK regulated corepressor interacting protein 2)
- SEC24D (SEC24 homolog D, COPII component)
- GGT1 (gamma-glutamyltransferase 1)
- SRD5A3 (steroid 5 alpha-reductase 3)
- TMEM59 (transmembrane protein 59)
- APLP2 (amyloid beta precursor like protein 2)
- PEF1 (penta-EF-hand domain containing 1)
- ISG20 (interferon stimulated exonuclease gene 20)
- PTK6 (protein tyrosine kinase 6)
- ABHD4 (abhydrolase domain containing 4, N-acyl phospholipase B)
- DBNL (drebrin like)
- CLCN5 (Cl-/H+ antiporter 5)
- LIPH (lipase H)
- CLU (clusterin)
- B4GALT5 (beta-1,4-galactosyltransferase 5)
- AP5S1 (adaptor related protein complex 5 subunit sigma 1)
- PXN (paxillin)
- TXNRD1 (thioredoxin reductase 1)
- CPEB4 (cytoplasmic polyadenylation element binding protein 4)
- MADD (MAP kinase activating death domain)
- B3GNT3 (UDP-GlcNAc:betaGal beta-1,3-N-acetylglucosaminyltransferase 3)
- PCYT1A (phosphate cytidylyltransferase 1A, choline)
- MAP2 (microtubule associated protein 2)
- PEX6 (peroxisomal biogenesis factor 6)
- DUSP4 (dual specificity phosphatase 4)
- KRTCAP3 (keratinocyte associated protein 3)
- PSAP (prosaposin)
- BLVRB (biliverdin reductase B)
- ZMIZ1 (zinc finger MIZ-type containing 1)
- ABHD3 (abhydrolase domain containing 3, phospholipase)
- BCAR3 (BCAR3 adaptor protein, NSP family member)

Low expression (100):
- VGF (VGF nerve growth factor inducible)
- SH3YL1 (SH3 and SYLF domain containing 1)
- CHN1 (chimerin 1)
- HERC3 (HECT and RLD domain containing E3 ubiquitin protein ligase 3)
- OGG1 (8-oxoguanine DNA glycosylase)
- ZMYM5 (zinc finger MYM-type containing 5)
- EPOP (elongin BC and polycomb repressive complex 2 associated protein)
- FZD1 (frizzled class receptor 1)
- NAPA (NSF attachment protein alpha)
- PPP4R4 (protein phosphatase 4 regulatory subunit 4)
- PLEKHG1 (pleckstrin homology and RhoGEF domain containing G1)
- ZNF286B (zinc finger protein 286B (pseudogene))
- CEP72 (centrosomal protein 72)
- HOXB9 (homeobox B9)
- DUOX1 (dual oxidase 1)
- SGCB (sarcoglycan beta)
- SBSN (suprabasin)
- ZNF436 (zinc finger protein 436)
- BET1 (Bet1 golgi vesicular membrane trafficking protein)
- TCTN3 (tectonic family member 3)
- ZNF536 (zinc finger protein 536)
- PLIN2 (perilipin 2)
- PCSK6 (proprotein convertase subtilisin/kexin type 6)
- LSM5 (LSM5 homolog, U6 small nuclear RNA and mRNA degradation associated)
- ARHGEF6 (Rac/Cdc42 guanine nucleotide exchange factor 6)
- FAM133A (family with sequence similarity 133 member A)
- TNS3 (tensin 3)
- ABAT (4-aminobutyrate aminotransferase)
- ENKD1 (enkurin domain containing 1)
- PDE3B (phosphodiesterase 3B)
- EED (embryonic ectoderm development)
- UQCR10 (ubiquinol-cytochrome c reductase, complex III subunit X)
- TCEA2 (transcription elongation factor A2)
- RUBCN (rubicon autophagy regulator)
- HTT (huntingtin)
- ESYT2 (extended synaptotagmin 2)
- PLD6 (phospholipase D family member 6)
- TIMCC (TIM double twin CX3C motif chaperone)
- CCDC170 (coiled-coil domain containing 170)
- ARG2 (arginase 2)
- DCAF12 (DDB1 and CUL4 associated factor 12)
- UBE2L6 (ubiquitin conjugating enzyme E2 L6)
- TMEM132A (transmembrane protein 132A)
- UNC13D (unc-13 homolog D)
- NOP10 (NOP10 ribonucleoprotein)
- ASF1B (anti-silencing function 1B histone chaperone)
- MROH1 (maestro heat like repeat family member 1)
- ESPN (espin)
- PRR3 (proline rich 3)
- KMT2B (lysine methyltransferase 2B)
- ASMTL (acetylserotonin O-methyltransferase like)
- WDFY3 (WD repeat and FYVE domain containing 3)
- ABHD5 (abhydrolase domain containing 5, lysophosphatidic acid acyltransferase)
- TBC1D31 (TBC1 domain family member 31)
- RDH10 (retinol dehydrogenase 10)
- SBNO2 (strawberry notch homolog 2)
- RFX2 (regulatory factor X2)
- TSEN15 (tRNA splicing endonuclease subunit 15)
- COA7 (cytochrome c oxidase assembly factor 7)
- ZNF675 (zinc finger protein 675)
- HELQ (helicase, POLQ like)
- ZNF512B (zinc finger protein 512B)
- ATOX1 (antioxidant 1 copper chaperone)
- SLC25A29 (solute carrier family 25 member 29)
- ZNF557 (zinc finger protein 557)
- SLC16A10 (solute carrier family 16 member 10)
- GPT2 (glutamic--pyruvic transaminase 2)
- RAB36 (RAB36, member RAS oncogene family)
- RCHY1 (ring finger and CHY zinc finger domain containing 1)
- GCAT (glycine C-acetyltransferase)
- FANCI (FA complementation group I)
- SIKE1 (suppressor of IKBKE 1)
- NUDT6 (nudix hydrolase 6)
- SMIM19 (small integral membrane protein 19)
- SLC7A2 (solute carrier family 7 member 2)
- SIDT2 (SID1 transmembrane family member 2)
- ZNF3 (zinc finger protein 3)
- DNAL4 (dynein axonemal light chain 4)
- LETMD1 (LETM1 domain containing 1)
- NR2F6 (nuclear receptor subfamily 2 group F member 6)
- ZFP64 (ZFP64 zinc finger protein)
- ETV6 (ETS variant transcription factor 6)
- AGFG2 (ArfGAP with FG repeats 2)
- SKP2 (S-phase kinase associated protein 2)
- OTULINL (OTU deubiquitinase with linear linkage specificity like)
- TSPAN4 (tetraspanin 4)
- SDHAF3 (succinate dehydrogenase complex assembly factor 3)
- RPL26 (ribosomal protein L26)
- ZNF286A (zinc finger protein 286A)
- GALNT11 (polypeptide N-acetylgalactosaminyltransferase 11)
- ZNF544 (zinc finger protein 544)
- PIGQ (phosphatidylinositol glycan anchor biosynthesis class Q)
- NCOR1 (nuclear receptor corepressor 1)
- CEP63 (centrosomal protein 63)
- PABIR2 (PABIR family member 2)
- RNF4 (ring finger protein 4)
- NAAA (N-acylethanolamine acid amidase)
- MLKL (mixed lineage kinase domain like pseudokinase)
- PARP16 (poly(ADP-ribose) polymerase family member 16)
- HMGCR (3-hydroxy-3-methylglutaryl-CoA reductase)

Link: https://pubchem.ncbi.nlm.nih.gov/compound/24856225
